Gene list: LAMTOR3
Species: Homo sapiens
Database: Harmonizome dataset CM4AI KOLF21J CRISPRi Gene Perturbation Atlas
Description: late endosomal/lysosomal adaptor, MAPK and MTOR activator 3. This gene encodes a scaffold protein that functions in the extracellular signal-regulated kinase (ERK) cascade. The protein is localized to late endosomes by the mitogen-activated protein-binding protein-interacting protein, and binds specifically to MAP kinase kinase MAP2K1/MEK1, MAP kinase MAPK3/ERK1, and MAP kinase MAPK1/ERK2. Studies of the orthologous gene in mouse indicate that it regulates late endosomal traffic and cell proliferation. Alternatively spliced transcript variants encoding multiple isoforms have been observed for this gene. A pseudogene of this gene is located on the long arm of chromosome 13. [provided by RefSeq, Aug 2011] (NCBI Entrez Gene Database, 8649)
Set type: gene perturbation
Association: gene-gene perturbation associations by differential expression of gene A following perturbation of gene B
Measurement: gene expression by RNA-seq

Increased expression (302):
SCG2, SHCBP1L, HCRTR2, RFPL2, ANKRD34A, SUSD2, TRPV6, GUCY2D, PTGER1, ARPP21, RAB24, ASB14, LILRB3, UCP1, SLC26A4, SLC26A1, SERPINA11, CYP2E1, DCAF4L1, GFRA3, PCDHB8, RASA4B, CLEC19A, APLN, TCP11,
SPINK14, C1R, LOXL4, KIF19, OR14A2, NKPD1, MST1R, POU5F2, MSANTD1, PADI1, OR10G9, ADRA1A, MS4A12, CD33, GRM2, SLC44A4, FAM216B, SULT6B1, GALR3, TMC2, MYL1, TLDC2, RNASEL, GPR78, EN1,
SLC28A1, CHRND, ACKR5, CCER2, KRT80, FMO2, MUSTN1, APOBEC3H, CYP2C8, RPL24, IGSF22, LOC107986837, BST1, PANK4, PLPP1, DNAI7, SPMIP2, CIMIP2C, IRF2-DT, AGA-DT, REELD1, H3-7, TMEM238L, IQCN, H2BW2,
CCN5, KCND3, CSAG1, LTK, ZBTB16, IRF8, IRF7, PTPRQ, CD300LG, TAS2R31, FPR1, TBX20, HLF, HRH4, CD48, IL31RA, ACTA1, SMCP, PABPC1L2A, BARX2, ATP2B3, TUBB2B, WDPCP, C1QTNF9, TFEC,
IL5, ANXA13, DNAJC5G, CD8A, RAD51AP2, PCDHGB2, TEX19, DENND1C, KLK11, KLK4, CHIT1, LY96, APOB, LRRC32, CFAP61, SMIM22, MXRA5, SLC4A1, MUC13, SHISA8, PCDHGA7, HCRT, GCOM1, FAM222A, UGT2B17,
NIPAL4, CTBP1, CD52, PEBP4, IGFBP7, TBXA2R, FNDC8, DRD3, DRD5, ZC3H12D, NACAD, ADAP1, DNAJC28, TYR, ANKRD33, OPTC, PCDH20, STRC, MB, EVI2A, CLCA4, LCP1, PHOX2A, ITGAX, MSMP,
PRKG1, TMEM31, BOLL, PTPN20, PENK, PLA2G2C, FCN3, KIFC2, ADGRD2, CDH22, NMBR, FOSB, AEBP2, ZNF350, PSPN, ESYT2, TAGLN, CDON, ITGB5, ASAH1, DYNC2I1, MATN4, TTPA, EEF1A1, UGP2,
ISG20, RPS14, ANKRD12, RPL12, UBE2Q1, RPL23A, APOE, EEF2, RPS8, SCN8A, CCDC107, SLC4A11, ZBTB10, PPP1R1C, TMEM161A, EEIG2, TEKTIP1, PARPBP, CHRM5, RPS2, SEMA6A, TMEM101, REC114, IKBKE, ATXN7L1,
GAL, AHRR, CPVL, FMNL1, ZFAND6, ZNF284, SLIT1, HDAC11, UPP2, SUN1, MGAT5, TPM1, LPP, PLAAT3, TMCO1, APOBEC3C, KIF5B, CLVS1, FNIP1, ELL2, BCAM, EIF1, RPL18, RPS7, ZFAND5,
RPS18, VIPR2, RPL8, DPYSL5, NQO2, RPS4X, COX7A2, B2M, RPL9, ID1, SGF29, CIRBP, PRKDC, RPL29, TRIR, QSER1, MPI, RPL18A, EEF1B2, HERC4, TOMM7, FAM151B, USP9X, RPL19, MTMR12,
TJP2, CLU, WASF2, UBE2D2, GRID2, RPL31, ZIC3, SAT2, GRK5, RPL34, RPLP0, ATP6V1C1, AFF2, QARS1, RPS20, RPL41, IFITM1, ZNF578, ZNF852, PPP3CC, RPL11, UQCRH, MFSD11, CNBP, ZNF608,
S1PR3, RBPMS2, NPY1R, KLC3, MX1, SLC26A6, RASIP1, VPS37A, NBEAL1, PRKG2, EIF2AK4, VAPA, FGF12, RPS5, UTRN, GALNT17, RAB17, SORL1, ZNF121, RPSA, RPS23, FTL, FAHD2A, URB2, COPE,
RPS9, PTAR1

Decreased expression (119):
CLDN20, MLKL, FBXO32, TMC1, CBX8, FBLN5, FAM110C, ZNF311, BEAN1, DNAJB7, PER2, TUSC2, FMO5, NMI, HMGB1, SPTBN4, MRPL53, PYGM, CNTNAP4, LRRC39, KCTD4, CD164L2, ARSI, STOML1, ST8SIA4,
SERF1A, ALDH1A1, ADAMTS18, TNFAIP6, NME8, TRIM15, RGS20, ZNF547, KLK7, CMTM2, ALX3, MLLT6, DNAH12, ACOT1, TMEM102, C7orf78, LOC124902694, G0S2, CCDC9, MUS81, GCNT2, ZNF236, SLC5A12, SLC15A3, NXN,
SUDS3, IGF1, HAUS1, DGKK, NUDT8, PNPO, TIMM44, FBXL7, MMP16, CACNB3, F13A1, LYAR, DUT, CLP1, SFT2D2, ZNF180, GABARAPL1, METAP2, CNBD2, TMEM268, ACP6, ZNF600, CENPV, CDC42SE2, INTS2,
CENATAC, S100A13, PCLO, MGMT, SH3GL3, STX1A, NADK, RAB11FIP5, MAP1B, WASHC1, STPG4, PLXNA2, CPOX, RETREG2, LARP4, IFT46, OPA1, TUT1, PDIA5, SLCO3A1, ATP8B2, SSU72, BBS9, PRKAA1, GUCA1B,
STARD5, PRRT3, CYP3A5, MICU2, CBFB, OTUD7A, TADA2A, ST7L, XRCC2, TARDBP, OSMR, STX4, TJP3, MARCKS, MAN2A2, SLC27A4, RELL2, E2F2, COQ10B
